HSF1 KD HUMAN GSE3697 CREEDSID GENE 2093 DOWN
Homo sapiens, ChEA3 benchmark signatures

Content: genes that go down after a single transcription factor is knocked out, knocked down or overexpressed (GEO study)

Genes (403):
RNF19A, EIF4A2, KIAA0040, TGOLN2, MTMR11, ZKSCAN1, PCYT1A, MACROD1, LAMP3, POLD4, PDE4D, DDB2, MTUS2, S100A3, ADH5, DNAJB1, ZBED8, DEPTOR, CACNA2D1, TMF1, SC5D, ALDH9A1, CTBS, RAB11FIP2, WASHC4,
SLC35E2B, NCOA3, MCM3AP-AS1, R3HCC1L, THY1, GPD2, COPA, NBPF20, GNAI2, MPHOSPH8, HFE, DDIT4, TIMP4, SETBP1, SQOR, HSF1, DNASE1L1, SASH1, CCDC186, RBPJ, TMEM43, UGT8, MBNL2, CNTNAP1, TRMT2B,
TNFRSF11B, ERGIC2, PLAT, RSRC1, GALT, CENPI, GOLGA2, ANO3, THSD4, FAM20B, HSPA1B, FNIP1, ADGRG6, BST2, RGCC, NT5E, CKAP4, DET1, ATRX, FSTL1, CAB39, SLC35A3, BACE1, NXPE3, LPL,
STIP1, AQP1, CYBRD1, EIF2B2, P4HA2, P4HTM, PSD3, PDE4B, TTC3, IL11RA, PTPN14, IFI44L, H3C10, TGFBR3, BLVRB, ALDH3A1, LMAN2L, SLPI, SMG1, YY2, CFH, PIEZO2, CRLF1, EIF4EBP2, AHNAK2,
NUP210, PAFAH2, SYT11, DMAC2L, GLRX, MBTPS2, KPNA6, TMBIM6, MR1, C1RL, SLC38A6, SLC5A3, AP3D1, OPA3, DNAJB6, TNFRSF10D, ALDH3A2, HELLS, TCEA2, OLFML2A, NMRK1, CYP24A1, TCTA, PCYOX1L, GTF2I,
LINC00963, A2M, ZNF573, ZBTB38, SPIN1, IL1R1, PEX6, LMAN1, NETO2, LIFR, TMEM47, ASAP1, SYNJ2BP, ZNF148, MTUS1, ADAT1, SCAMP1, NECAP1, DHTKD1, MTMR9, MRPL34, TTLL7, IGF2R, BBX, H2BC21,
ULBP2, KCTD20, RNASE4, STXBP1, LNPEP, CGA, SCD, COL4A3, SCYL2, CYB5R1, ZC2HC1A, MLXIP, HSP90AA1, SZRD1, PLOD1, HSPH1, MGMT, TIMM50, DENND5B, PRKAG1, KDELR3, ZNF780A, MLLT11, PCNX4, ARMCX3,
UBXN4, IPO8, ARHGEF40, EXOC5, CCL2, LANCL1, ETFB, TMEM45A, DCN, RETREG1, MTCH1, PKIA, SERPINE1, CEMIP2, LEPROT, SLC35G2, CHM, CEP350, DGKA, SH3BP5, SLCO1C1, PDE8B, EDIL3, BNIP3, PDE3A,
NINJ2, EFHC1, DAB2, RALBP1, ALDH3B1, CYP11B2, TOP2A, SELENOW, ZNF281, MORC4, GPN1, SEMA3F, WFDC1, OXR1, CAMK1D, OSMR, CALU, SSTR1, AGA, HDAC4, GMCL1, RNF24, MEGF9, SCAF11, EPHA7,
MGLL, CCDC92, ID2B, CYP1B1, ADAMTS3, SLC9D1, RBM41, PRUNE2, ID1, GNL3LP1, ID2, PLSCR4, FNDC3B, ANGPT1, PXDN, RIMS1, PCBD1, SLC16A7, TWSG1, PLPP3, ZNF271P, SKAP2, OAS1, MAN2A1, MALL,
SLC67A1, ZMAT3, MAP3K3, SEL1L3, CREB3L2, ANPEP, ABCC3, MPZL1, SIDT2, GINS4, KIRREL1, FAM8A1, SLC41A3, CHSY1, UBXN7, CCND3, PLEKHA1, MFSD6, SORL1, MYH10, MOAP1, SUMO1, ATP2B4, KCNK3, SP1,
CAND1, FBLN5, ITPR1, PLEKHA2, COL4A4, NAA15, NPTX1, CYFIP2, TBL1X, EPB41L4A, PRKAR1A, BBOF1, NFIC, ANKRD11, GALNT10, PC, ZNF268, EDEM3, VAV3, TMEM230, ZBTB20, MYO5C, ST3GAL1, CRIP2, PSMD13,
PAPPA, ENO3, MSRB2, SCARB2, HGSNAT, CIB1, KRCC1, CPD, RABAC1, RGL1, TRIM23, GLG1, C1S, VPS41, FAM222B, ANOS1, BMP2, KLRC3, PBLD, TMOD1, KLF13, MCFD2, ZFY, MAFG, MEOX1,
RPS6KA5, PCSK1, CRYAB, KLF7, TST, PLEKHB2, CDC45, GMPR2, CRIP1, TMEM106B, GFPT2, SMAD5, ABCG1, MTRR, CD46, IFNAR1, HIPK3, PDK4, ADCY7, PCYOX1, PPP1R3C, COL15A1, SYBU, CDH11, MSX1,
GPX3, SGCB, RASA2, YIPF5, ORMDL2, TSPAN4, DSC2, MYO9A, SLC1A1, GNL3L, DNAJB4, EGF, STX4, ATP6V1A, HEG1, ATM, SNRNP27, ASL, SLC17A5, FAM114A1, GLCE, PCDHA1, KMT5B, IL10RB, IL13RA1,
GATC, GLP2R, ZNF654, SCRN3, H4C3, MFN2, PDZD2, CRELD1, ASPH, COX17, LPIN1, POGLUT1, PDPK1, RB1, TMEM260, FBXW7, IL6ST, ERLIN1, ZCCHC24, PHACTR4, PIGF, SLCO4A1, SLC26A2, KITLG, KIF3B,
WIPI1, SELENBP1, SMPDL3A
